CRCGN017_MCF10A.WT.HP_24H:L10
Homo sapiens, Harmonizome dataset Carcinogenome Chemical Perturbation Carcinogenicity Signatures

isoprene 99.8 um perturbation at 24 h in MCF10A.WT.HP (Carcinogenome)

Set type: small molecule perturbation
Association: gene-small molecule perturbation associations by differential expression of gene following small molecule perturbation
Measurement: gene expression by L1000 assay

Increased expression (13):
PTGS2, SNAP25, PEX11A, SLC1A4, MYLK, WIF1, DCUN1D4, NSG2, HBB, CNRIP1, ADRB2, FIS1, MYH11

Decreased expression (20):
HMG20B, JMJD6, NT5DC2, TMEM50A, COPS7A, KRT14, RPS6KA1, NGRN, WASHC4, CREG1, SGK1, MXRA7, PPP2R5E, DCK, HS2ST1, PTX3, MSN, BCOR, GDF15, SPRED2
